Organism: Homo sapiens
Source: Enrichr library RummaGEO DrugPerturbations 2025 (part 2 of 2)
Set type: genes differentially expressed after treatment with a drug or compound
Resource: https://rummageo.com/

Up-regulated or higher, continued:
STK10, STK24, STK39, STMN1, STMN3, STOX1, STRADB, STRBP, STS, STXBP1, SUCLG2, SUMF1, SUMF2, SUMO2, SUN2, SUPT16H, SUSD3, SUV39H1, SUV39H2, SUZ12, SVIP, SYNE2, SYNE3, SYNGR3, SYNJ2,
SYNPO, SYT1, TACC3, TACO1, TADA3, TAF15, TAPBP, TARS2, TASOR, TBC1D1, TBC1D4, TBC1D5, TBC1D9, TBL1X, TCAF1, TCF19, TCF7L1, TCF7L2, TCOF1, TEC, TEDC1, TEDC2, TET1, TET3, TEX15,
TEX19, TEX264, TEX30, TFAM, TFDP1, TFRC, TGFBR3, THAP11, THEM6, THOC3, THRA, TICRR, TIGIT, TIMCC, TIMELESS, TIMM21, TIMMDC1, TIPIN, TK1, TK2, TKFC, TLCD3A, TLE1, TLE5, TLN2,
TLNRD1, TM7SF3, TMC8, TMCO4, TMED3, TMEM106C, TMEM109, TMEM123, TMEM129, TMEM131L, TMEM132A, TMEM141, TMEM14B, TMEM14C, TMEM156, TMEM164, TMEM169, TMEM170B, TMEM198, TMEM201, TMEM203, TMEM237, TMEM243, TMEM38A, TMEM44,
TMEM52, TMEM54, TMEM97, TMPO, TMSB10, TMSB4X, TMT1A, TMTC4, TMX4, TNFAIP8, TNFRSF13B, TNFRSF1B, TNIK, TNNT1, TNRC6C, TNS3, TONSL, TOP2A, TOP2B, TOPBP1, TP53, TP53I3, TPCN1, TPI1, TPRN,
TPX2, TRABD2A, TRAF3IP3, TRAIP, TRAK1, TRAP1, TRERF1, TRIB2, TRIM14, TRIM24, TRIM25, TRIM65, TRIP13, TROAP, TRPM8, TRPS1, TSPAN13, TSPAN3, TSPAN33, TSPAN5, TSPO, TSR3, TSTD1, TTC7A, TTLL12,
TTYH3, TUBA1B, TUBB, TUBB6, TUBG1, TUT1, TWF2, TXNDC17, TXNDC5, TXNL4A, TYMS, TYRO3, UAP1L1, UBAC1, UBAC2, UBASH3B, UBE2C, UBE2E1, UBE2E3, UBE2S, UBE2T, UBE2V2, UBL4A, UBR7, UBTF,
UCHL5, UCK2, UCP2, UGP2, UHRF1, UMPS, UNC119B, UNC93B1, UNG, UQCRC1, UROS, USP1, USP13, USP2, USP22, USP28, UXT, VAT1, VAV2, VDR, VEGFB, VIM, VIPR1, VKORC1, VOPP1,
VPS72, VRK1, VSIG10, WAS, WASF3, WDFY2, WDHD1, WDR76, WDR82, WEE1, WNT10B, WWC1, WWC3, WWOX, XPC, XPO1, XRCC2, XRCC3, XRCC5, XTBD1, XXYLT1, XYLT2, YEATS4, YWHAH, YWHAQ,
ZBED1, ZBED4, ZBTB12, ZBTB14, ZBTB38, ZC3H4, ZC3HAV1L, ZCCHC9, ZCRB1, ZDHHC12, ZDHHC16, ZDHHC20, ZDHHC23, ZDHHC4, ZFHX3, ZFP36L2, ZFP57, ZFP90, ZGRF1, ZIC2, ZMIZ1, ZMYM3, ZNF22, ZNF253, ZNF362,
ZNF367, ZNF385A, ZNF395, ZNF462, ZNF467, ZNF519, ZNF589, ZNF619, ZNF664, ZNF672, ZNF678, ZNF695, ZNF710, ZNF724, ZNF736, ZNF768, ZNF772, ZNF83, ZNF98, ZNRF1, ZWILCH, ZWINT

Down-regulated or lower (1504):
CYB5R4 C16orf54 RACK1 NQO2 RPLP1 HUWE1 PHF1 SNX13 FLNA RABGGTB TBX19 ABHD2 JAG1 RPL17-C18orf32 RICTOR E2F6 NPAS1 WDR47 PIK3C3 NGDN POLRMT PI4KB LRRFIP2 DDX5 CEP170B
ZRANB2 DMAC2 TRPC4 NIT2 RSL24D1 PSMB6 IFIT5 SEC22B DOCK2 RBPMS PDIA3 EXOC7 LMNA ZNF548 TP53BP1 SERINC1 TMX3 NDUFA11 SP100 SETD1A CTSK ADAM9 GTF2B FKBP14 AKAP17A
POU6F1 TAF13 CTIF CRCP UNKL ANP32E GSK3A MDN1 CCDC47 RPS9 DNAJB4 KDM4B RPS23 MTSS1 ARSA DDR2 PRDM10 KCTD7 PRRG3 RRP12 CMPK1 ZBTB22 C16orf46 PASD1 COLEC11
RPL6 RPL18 SMG1 GOLGA2 VPS52 STIP1 DDX49 IL10RA L3MBTL1 KIAA1143 CIART GRID2 MS4A1 RWDD1 GOLGA6L4 DUSP16 PSG5 RNF111 AKAP8 ABHD17A MNMIP1 ANKRD11 SUPT7L ZNF655 PHTF1
PFDN6 CLDN15 CD74 PARP4 DDX47 GOLGB1 SACK1G SLC2A3 KIAA1217 SRXN1 YKT6 PLEKHB2 SGK1 TFCP2 NBPF10 ERN1 TBCA LRP10 FA2H SPOCK2 PHIP ICOSLG GPBP1L1 CCPG1 MAN2C1
WDR46 PET100 YJU2B CD80 INO80B KDM5C ZKSCAN8 VPS13B EMC2 IL6R TMEM208 NUS1 NCKAP1 CUL7 GADD45A PDIA4 SLC17A5 KRTAP11-1 CCL4L2 PSMB7 APBA3 TPO LPIN1 CBX7 DOLPP1
IREB2 EIF5 MXD4 GUCY1B1 FASTKD5 SH3BGRL3 SEC24A ARPC4-TTLL3 TBC1D17 CSRNP2 CCR7 RPS13 GTF2F1 LMBR1L KCMF1 TXNL1 S1PR2 EID3 ABHD4 NACA BTN3A1 DDA1 NAPSA SUPV3L1 SHPRH
PABPC1 RPS5 IFIT3 NDUFB9 RAB5B FBXO30 TBK1 C19orf53 ZNF343 TNFAIP3 SARAF TOR1B BCLAF3 MAPK8IP3 LURAP1L HLA-DRB3 AGAP6 PLEKHM3 EIF3D NPIPB3 DLGAP3 CYTH2 HSPA5 CNOT4 TRMT11
SMIM10L1 BOD1L1 HMGN4 SAMD9L CCL4 NIPAL3 FNBP4 ZNF384 MAN1A1 SPG7 TNPO2 TAF7 AAMP C2CD2L DIO2 ADPGK PSMA2 RPL37A HMBOX1 WWP1 AKIRIN2 ZBTB46 RPL11 ZBTB17 PUS3
SCN3A CLCN3 PLEKHM1 CLCC1 CWC25 ROM1 ALS2 DNAJB11 XAGE1A RPS28 CYTIP PRKRIP1 SYMPK TIMM23B ACIN1 TEPSIN PSMA5 EIF3H RBM5 ABCB6 BLOC1S3 RSAD2 TMEM50B CLTC ERMN
KRI1 CAPNS1 ZNF383 LIPH ARHGAP25 TUBB4B CNOT6L TBC1D23 NBPF15 ST6GALNAC4 SPATA31G1 CRHR2 MRNIP PLEK MAPKBP1 AK1 CYB5D1 PTOV1 PIK3CG ALPK2 NFYA SPDYE2 MRFAP1 ZFP36L1 LIFR
REC8 RPS8 RPS15A ASXL1 AKAP9 BAZ2A DNAJA1 RSRC2 MOSPD1 RUNX1 CUL9 KLC3 LONP1 RPL15 TNIP1 WDR74 RPL39 IRF9 CCDC82 FBXO32 EIF4A2 MYG1 ALG14 SLC10A7 TOR1AIP2
TNFSF9 SUCO SUGP2 HARS1 BCL11B DYNC1H1 PPAN-P2RY11 TRMU OPA3 BTG2 ZNF202 SRRM2 POFUT2 HERPUD1 KIF21A GTF3C5 LINS1 SNORC GARRE1 CENPT VCP CIC CDC40 OPLAH ATOSA
PCGF1 HEXA CCDC97 SDF2L1 NPIPB5 DMWD TSACC PPFIA3 RPS25 IDH3G SMOC2 RPL28 CDK3 COX6C SLCO2B1 TMEM255B CDH15 MRPL4 MED29 IDS BPNT2 NSRP1 TRMT112 ANKRD39 C9orf72
YIPF3 ZNF562 RGCC HSPH1 RBM39 FCMR ATF6B RPL10A NAP1L3 ZBED6 CTU1 GYS1 MSN AKAP8L ATG4A ARMC5 MAPRE3 ANKRD49 MZF1 MXD1 PDE12 TFE3 MARCHF7 SELENOK APOOL
SEC24C LOC102724428 POU2AF1 RPS18 TRAF6 BYSL TJAP1 BTN2A1 AFF1 LIN37 CASP8 MED23 MTRF1L CRYBG3 UBR3 RPS24 TAF9 HINT3 ZMAT2 IL20RB WDR83OS WDR44 SEC63 PXDN NCOA7
RBSN FAM117A ATL1 SIN3B DNM2 YBX3 DCAF8 RPS14 PSMD12 VCF1 SLC5A3 ASIC3 PDE1B ZNF419 DNAJC3 BLVRB SELENOT CEP126 LIMS1 CASP4 GPR75 C12orf57 SNX16 HLA-DRA EIF3K
ATG2B MYO1F SPRR2D TSC1 GOLGA7B TSC2 ZNF426 PSMB3 ARFGAP1 HMOX1 FOS UCHL1 DNAJB1 ZBP1 ZCCHC8 MPHOSPH10 ADAR CLTB SAP30BP SUPT6H SYF2 HMCES OFD1 NLRP2B MED17
SERPINB9 BST2 NOP53 GPR107 HNRNPH1 PSMD4 DNAH1 ZBTB49 ATG2A N4BP2L2 CLU PGPEP1 TPP2 FAM229A GTF2E2 CD37 TPT1 ARF4 HYOU1 PPP1R37 KIAA0513 NLRP7 ZNF227 SLC51A ADAMTSL4
TMEM87A ARRDC3 CPEB4 MYO18B LGALS3 NAXD NEK1 SNRPD3 PDE8A WDR45 AFF4 PHKG2 KHDC4 RPL38 TYW3 TBCEL DDX27 YTHDF3 PPP6R1 STAM NRBP1 SPSB1 RPL27A MAGEA12 PRICKLE2
DST PSMD13 PEA15 ACOT13 PELI2 MACO1 RNF11 RXRB GARIN1A PER1 KCNAB3 SPAG6 FCER2 SEC24D PYDC1 MSR1 KLF6 SNRPD2 SCPEP1 SUGP1 ZFAND2A SLC20A2 ZNF292 HEXIM1 KMT2B
SLC3A2 TIMM10B HBP1 RTCB DCTN4 ZNF189 AMPD3 CBR3 SEL1L RNF181 PRPF31 ZUP1 RPL26 CD180 RPS11 DPH1 PSMC3 ID1 XBP1 RAB30 VEGFA SZT2 RPL35A ECPAS GPATCH3
TP63 HGS MFSD11 RPS16 CRIPT PCSK5 ZFC3H1 EIF3E TBP RBM48 EIF4B ADAM17 MAN1A2 KDELR1 BAG2 POLR1D NLRP11 NPC1 ST6GALNAC6 KDM3A RPS10 MAP2K7 ARID4B NME1-NME2 CDPF1
SOCS3 PPWD1 ZDBF2 TRIM37 HSPA9 SLC4A1AP RORA GRWD1 RDH13 CTNND1 MGAT4B MLLT11 CHORDC1 PSMC6 ZSCAN20 MTMR9 SUDS3 PTPN23 CCNL1 ZFP37 TBCC IGSF1 GJA1 PIM2 MAD2L1BP
DCC GTPBP2 GAGE12J MBD4 RGS3 KCTD9 UBC NPIPB12 VEZT RELCH TANGO2 PRCC LGALS8 EML5 ZNF608 FLYWCH1 CYB5R1 RIMS3 LAPTM4A PLAA LRRC41 API5 XAB2 SSR4 TMEM161A
TNKS CWC27 PAIP2 CECR2 FRMD3 ZNF75D RPL22 OASL CD160 BSDC1 CDK11A PIEZO1 POLR3E MAN2B1 PFDN5 HCN2 PPME1 MBTPS1 CHPF2 UBXN4 RPS27A NOP2 RBM25 RPL37 COL24A1
SPRR1A CLK4 QTMAN TUBGCP6 TCP1 ACADVL RAB18 RPL34 ATF4 DNAJB9 OS9 TSSC4 ATF6 DNAJB12 PSMC1 CSF2RB TBC1D15 SMIM7 ITPKC UBE2M ZNF331 ZNF738 KCNN4 CLK3 CLEC1B
RARS2 IKZF5 SERINC5 FZR1 DHDDS WDR19 SARS2 IARS1 AZIN2 RIC8A HSPA1A CHMP2B GOLGA6L9 NXPE3 PPP3CC HSPA1B RABEP2 IGF2R AGTPBP1 TFG USP49 VWA5A SEM1 TCEAL9 POLR3F
AGAP5 CEP128 INTS4 POU2AF3 KMT2D SLC30A7 PITHD1 TIPRL OSER1 ZNF770 CHI3L1 NBPF12 WHRN RPL21 PSMD8 NBPF14 SGSH SLAMF7 COPS2 PDPK1 STAT2 PSMC2 PPP1R12C MXI1 PSMD6
PSMB2 ZNF235 CCDC167 PLGLB1 ZFPM1 USP5 DUSP10 CCDC88B H1-10 PSMA6 NECAP1 POLR3D ZNF266 RPS7 RPS6KC1 KCTD20 TAB2 WDR26 REXO1 RTN4RL2 RGS1 MAGT1 TMEM167B ZNFX1 RPS3A
DEDD2 CRY2 PNRC1 CAMLG VPS37A ZNF335 ZNF615 TRIM8 NAT8 TXNRD1 RNF103 PFDN4 C6orf120 ZNF461 KLHL21 SYNJ1 PPIL4 ZNF175 PPY CLASRP USP47 EYA4 FLAD1 PRDX1 FGR
CDKN1C C19orf44 LTV1 LIN9 TMPRSS5 BRD2 HBE1 AP5Z1 ZRSR2 MCRIP1 HIVEP3 SYNRG EYA3 PSMC4 CYB561D2 ZNF586 HNRNPA1L2 CLEC7A ZC3H12A NPLOC4 NPIPA2 SLITRK2 SLC25A53 CARD8 PDCD4
ELL CREBRF MRPS18A FAM219A CTNNA1 ABCF3 TAF4B HELB SLC38A6 ZNF304 ZNF572 TVP23B RPL8 ABCB8 DCAF13 CTR9 CFAP47 MAFG NKAPD1 CSGALNACT2 WDR20 PCSK7 SURF4 TMEM255A KCNH1
CLCN6 DDIT3 MDM4 RHOH HSPA6 NOP56 RBM26 MAP4K3 MED13 PGM3 WAPL CALCOCO1 FAM8A1 IFIT2 PHACTR1 CHIC1 BLOC1S2 BRWD3 DPH3 ORC3 RPL7A DERL3 HIVEP1 ABCC10 TALDO1
POMP CRIM1 TXN2 AP4B1 EMG1 TRAPPC8 SERPINB8 MROH1 SYNGR1 TBCE MFN1 RANBP10 FHIP1B MAN2A2 SF3B4 BCAP31 NRDC RBM11 AHSA1 RPL12 MAGEC1 FXR1 PIK3IP1 KLHL20 HSPA8
LRRC2 HSP90AB1 NACC1 NFE2L2 TNFRSF10D TUBB2A CCDC159 RPS15 BLTP3A FTL ASB7 RUVBL2 LSG1 GDI1 RPL7 ZNF37A TRPV3 IFI44 DAZAP2 RNF7 TNFAIP8L2-SCNM1 SIRT2 RPS20 ZNF529 IFIT1
ELOA MORF4L2 ZFAND3 VPS11 SLC35F2 MTHFR CPEB2 TPST2 KCNK1 FBRS KIAA1191 PSMD2 PTRH2 OTULIN PSMA3 SPTY2D1 SERTAD3 TM2D2 RB1CC1 PRDM1 PSMA1 SLC25A51 OTUD5 C2orf72 RAB2B
AAR2 TESK1 ASF1A FAU CCDC186 CDC37 TIMM50 UBN1 FOXO3 ANXA2 DRC3 CRLF1 ZNF555 IRAK3 NAPRT TMEM59 POLR3C SYVN1 NBAS ZNF71 JUN MRPL13 PAXBP1 COLQ UBE2Z
NARS1 UBXN8 ERO1B SGTB SNX3 FHIP2A EML2 RPS4X CFAP119 RSPH9 MED26 AARS2 CCNC MVP ZNF547 PRMT1 GPATCH1 VCPIP1 YIPF2 ABCA5 ASS1 ZNF142 XIRP1 EIF3G MAPK6
ATG9A ZNF85 DLG5 RAMP3 EZH1 CFLAR WTAP LATS1 CCL3L1 MTMR7 UBA52 GSTP1 TUBA1C RPS12 SRRD HSP90AA1 CALCOCO2 PNPLA6 CEP290 PHF11 BTN2A2 SON EIF3F HSP90B1 CHMP7
C6orf62 ZNF557 DCTN3 GPC4 NECTIN1 LGMN CC2D1B ZNF473 SRSF5 EEF1B2 RASAL3 GPHRA PCYT1A ZBTB7B TFDP2 GABARAPL1 SOD2 GABRA3 SCAF8 SGSM3 TBR1 ZNF165 USP34 ZFYVE1 PSMB4
UBR4 PEX3 USP14 SLC38A2 RPL14 RUNX2 DTX3 TRIB1 LUC7L GLRX RPS6 EFHC1 ILRUN CSDE1 PDGFA IP6K2 RPL32 EPM2AIP1 EIF3I INTS10 ZNF784 STK40 SRGN CCDC9 DOP1A
ACOX1 TMEM132D SYT12 HSF2 FUNDC2 RPS19 RPL18A NDRG4 TRAM2 DNAJB6 SLC26A11 CLIC2 NLRP2 AKT1S1 NR1H2 GOLGA3 NSMAF SH3GL1 LYSMD1 TTC1 RNF24 ATP6V1A MEF2D LYRM2 ALKBH6
ZFAND5 IL6ST TMEM127 PSMD14 TMEM259 VPS29 DNAJC8 FBXO38 DCUN1D3 TUBA4A ST13 KLF3 HLA-DRB1 CFAP73 IL18BP ULK1 ZNF765 ATF5 RNF10 TFPT TMEM126A APTX GAS7 IGF2BP1 TRAPPC2
NGLY1 SERTAD1 POLK RPL36 ZNF587B NFKBIZ RMP64 B4GALNT1 EXOC8 ARHGEF1 CCNK MTMR11 STK11IP SOS1 MED19 MTRR CPM GAPDH PRPF3 ZNF761 PLCXD2 ZNF329 PPP1R15A TSSK3 UBOX5
IRF3 NFAT5 CT45A1 FBXO10 SRSF6 CCDC174 HLA-DPA1 PI4K2A NBPF11 VPS53 ATP2A2 ATG12 ARL8A GGN REXO2 CALR HLA-DMA MDM2 PELO BCL3 NAT9 DCTN2 DHX38 RPL3 CRLF2
MAU2 GADD45B WDR35 JMY BIRC3 MED31 PNISR ISCU SERINC3 CRK MBD1 CLPTM1 ISCA1 B4GALT3 PITRM1 NDEL1 LZTR1 HBS1L FNBP1 GOLGA8B EIF1AD PPP1R10 USP38 DOK1 RPUSD4
BNC2 EAF1 WIZ VDAC3 NAPB EIF2B4 KIZ SF3B1 GON4L SLC46A3 MAP3K2 NOL7 ZNF579 TNFRSF1A CLDND1 MED25 UQCRB TTLL3 FOXP2 BRF2 ZNF160 TULP4 COXFA4 SEC13 SIGLEC6
COQ10B IFNGR1 CAMK2G MAP1LC3B PLA2G15 IFI30 MX1 SQSTM1 GNPTG BRD8 KBTBD8 ST3GAL6 KIAA0319 NAMPT ANKRD12 H4C15 APOL6 GSR ODR4 C19orf12 TYK2 NSFL1C PRKAB2 IRGQ CDC26
YPEL5 RIOK3 CCNL2 MORC3 TFIP11 ACD HLA-DQA1 DNAJC2 ZNF780A BHLHE40 MAGEA9B MCL1 STX12 MAP1LC3B2 ZSWIM8 PSMA4 ELF3 FRS2 ZKSCAN1 DDIT4 LY6G5B ANKRD28 RANBP9 PMM2 RAB9A
TAF1D UBL5 YJEFN3 CDH23 UBQLN2 BABAM1 JKAMP LENG8 BTAF1 DNAJB2 SLC7A11 TM2D3 EEF2 RNF25 RDH11 CD82 TELO2 PBXIP1 LAMP2 TUBE1 LOC112694756 ZNHIT1 GPR15 LDLR SLC25A44
VPS28 PHETA2 SPRED3 BIRC6 GNPDA1 ZACN AIM2 LIN54 UBE2K ATF3 DPP7 USF1 RRAGB IBTK RANBP2 SLC38A1 PKM SKP1 SHC1 EIF2A PSMC5 UBR1 PPM1L TP53INP1 ASB6
PLPP5 TAF11 MIDN DYRK1B ASCC3 SNIP1 U2AF1L4 CSPP1 C1orf54 SLC1A5 ITGAX DNTTIP2 ZNF780B NDUFAF7 RAB5IF ZFP36 ZBTB40 SPTAN1 CAB39L RPS17 BCKDHA GARS1 EIF2AK3 PQBP1 KDM2A
CRYZL1 EEF1A1 CDKN1B ZNF275 H2BC21 FERMT3 STRIP1 SRF EZR ANKZF1 DPYSL3 MCOLN1 ZNF394 ATOX1 SGTA NUDT3 WHAMM SPHK2 SLC9A9 SETX SUPT5H LRSAM1 DMPK VCPKMT PSENEN
TMEM205 EVI5L RAB39B KLC4 TOX4 UBB AP3D1 CEMIP2 DYNC1LI2 GSE1 ZSCAN32 MINAR1 IFI16 ZSCAN22 UBR2 AP3S2 TBC1D20 PRDM15 NBPF19 LPXN AP2B1 SIRT6 GRHL1 RPLP0 TAX1BP1
IGHMBP2 COX6B1 RPL30 SAMD4B BLZF1 P4HB SOD1 ZNF580 GPATCH2 ANKHD1 EWSR1 COPA ATP6V0A1 DUSP5 UBXN6 PPP2CB PRDM2 ASH1L GLIPR1 UBE2G1 ICAM1 TLX2 MYL6B UBFD1 KPNA6
ARHGEF12 UBQLN1 ATG14 UFC1 APOL2 MYLIP UBR5 NFKBIB NFE2L1 YWHAG PSME4 ZNF263 PWWP3A HTRA2 SOX5 LNPK RPL13A KDM5B ANKRD23 IFIH1 CTSD ERICH3 RABAC1 CHD8 NABP1
ARPP19 RRBP1 CDC37L1 RPL19 MCPH1 HECTD4 ERGIC3 TBC1D3L LRRC69 BCL2L1 VRK3 EPG5 GTF2A1 VAMP1 DERL1 NXF1 NLRP1 CBX6 HELZ DCTN6 VASP ACAP2 CLN8 QRSL1 EIF3L
MED15 MOGAT3 EEF1G VIRMA RTCA SLC39A7 TUT7 NAA25 COL11A2 ARMC6 SRPRA ADGRE5 WNT10A PPP2R5B BRIP1 SDE2 RALGPS2 GNPDA2 RETREG3 ZNF484 NOL6 GPX3 GCLM UBE4A ZSCAN26
SMG5 NLRP5 OSGIN1 SFTPA2 PTGES2 FCHSD1 BRD4 HLA-DQB2 PSMD1 GNRH1 NCSTN KIAA0232 GPATCH2L XRN1 FNDC3B PSMD11 TERF2IP ZNF317 ZBTB43 TSR1 COPS5 TTC28 NCLN RPL4 TMEM63B
ZNF224 UFD1 SPATS2 NPIPA9

Set: GSE171837 0 V 1 BORTEZOMIB HUMAN
Study: GSE171837
